Organism: Rattus norvegicus
Source: Enrichr library TG GATES 2020
Set type: genes differentially expressed in rat or human cells and tissues after a compound
Resource: https://toxico.nibiohn.go.jp/english/

Genes (359):
Coq10b Gadd45b Dnmbp Pabpc1l2a Baiap2l1 Khnyn Tat Tor3a Depdc7 Dido1 Zeb2 Plk2 Ppm1k Mapkapk2 Pcsk9 Exo5 Sppl3 Klf2 Ccng2 Rtn4rl1 Irgm2 Ivns1abp Ccn2 Rad51b Foxp1
Tent5a Mdfic RGD1559600 Ccnd2 B4galnt1 Gpatch4 Chordc1 Zfp385b Ccnd1 Net1 Retreg1 Slc25a25 Lpar6 Ctdsp2 Chd1l Zfp36l1 Rell1 Zfp354a Tspo Ttpal Fam222a Rbm14 Ppcs Arrdc4 Sgk1
Tent4a Lmnb1 Lamc1 Kcnh1 Acer2 Utp15 Acyp1 Csnk1d Egr1 Irx1 Spring1 Irf2bp2 Otub2 Nedd9 Lmcd1 Nfkbia Extl1 RBM12B1 Srsf4 Ptpdc1 Eepd1 Tnrc6a Rpia Arrdc3 Klf15
Cgn Mid1ip1 Kank1 Acmsd Zfp612 Rhpn2 Klhl21 Rarb Polr1f Tuba4a Pkdcc Sds Myo1b Rab30 Slc20a1 Rnf144b Rnf8 Tsku Pxylp1 Edem1 Rapgef4 Pold3 Casp4 Pptc7 Fem1a
Cul2 Fan1 Anks4b Foxo1 Cyp26b1 Tbc1d14 Zfp697 Cdkn1b Pfkfb3 Med13 Ell2 Zfp467 Abhd5 LOC100910424 Srsf5 Cidec Cdkn1a Stard13 Nufip2 ALDR5 Rtp3 Ier5 Eif4ebp3 Slc16a6 Cmya5
Fahd1 Slc19a2 Dram1 Tdo2 Chac2 Slc1a4 LOC102546992 Lima1 Pim3 Tiparp Tcn2 Zfp592 Poglut3 Ablim3 Tppp Rcbtb1 Kank2 Kif21a Mgp Papola Rchy1 Bfar Ppargc1a Cyp1a2 Zfp189
Cebpb Cdh17 Trim26 Herpud1 Rora C1h11orf24 Por Got1 Irf1 Evi2b Mafb Gabpb1 Meox2 Ankrd44 Mtss1 Adora2b Scd Rassf6 Mknk2 Cirbp Zfp958l1 Atp1b1 Tp53inp1 Zfp710 Ripk4
LOC102550246 Nfya Gucy1b2 Ptpn1 Nudt4 Palmd Exoc8 Bcl2l11 Trak2 Tcf7l2 Plcxd2 Zfp639 Slc25a15 Slc16a10 Meis1 Spsb4 C1h19orf48 Rabgef1 Mbp Spsb1 Tpst2 Lyst Rhof Faxdc2 Dcn
Eif1a Slc25a32 Cobl Sfi1 Nktr Inpp5f Zfc3h1 Dipk1c Pawr Rab38 Mfsd2a Mt2 Sdc4 Id4 Ube2c Tubb2a Rnpc3 Zfyve1 Yeats4 Ppargc1b Arhgap24 Chka Kctd2 Sephs2 Ddx21
Wasl Apbb1ip Ifrd1 Upf2 Slc25a29 Card10 Cyp4b1 Clec14a Pklr Rb1 Onecut2 Il6r Tmem184c Brd10 Id3 Abhd15 Sbk1 Sesn2 Klf11 Raph1 Foxa2 Klhl25 Rad52 Slc49a4 Gpsm2
Xiap Mab21l3 Insig1 Ddit4 Pla2g12a Prmt2ip Inhba Rsrp1 LOC100912151 Tnfaip2 Tbc1d2 Pxmp4 MTERF1A Zfp68 Gck Gtpbp4 Aimp1 Rnd3 Bmp2k Nr1i2 Nfe2l2 Homer1 Herc3 Igll2 Tom1l2
Adipor2 Fasn Helz2 Cebpd Mbnl2 Aqp8 Slc25a33 Trmt61a Osgin1 Agl Parp14 Tnfrsf11b Proser2 Asl Ube2g2 Pard3 Dusp6 Myorg Slc41a3 Igf2bp3 Noct Nrip1 Azin1 Svil C1h19orf12
Gpr146 Id2 Usp2 Lpin1 Enc1 Zkscan1 Fmo3 Hjv Efna1 Cks1b Plxna2 Slc38a2 Rnf39 Nod1 Senp7 Prr12 Chd7 Bcl3 Thoc5 Tsr1 Fem1c Irf6 Chmp1b Igfbp1 Fkbp5
Shld2 AMD2 Dipk2a Rab33b Bhlhe40 Tsc22d3 Rasgef1b Prdm10 Ppp1r10 Sgms1 Klf9 Brms1l Hspa4l Luc7l3 Fam180a Ankrd33b Lrig1 Grem2 Prkd3 Polg2 Frmd4b Gja4 Stbd1 LOC102546572 Ppfibp2
Alas1 Adamts1 Alpl Zfp281 Mapk6 Hdhd3 Slc10a2 Dcaf13 Tlr4

Gene list: 3hr isoniazid
